# HIF3A

Organism: Homo sapiens
Source: Harmonizome dataset LINCS L1000 CMAP CRISPR Knockout Consensus Signatures
Set type: gene perturbation
Association: gene-gene associations by differential expression of gene A following perturbation of gene B
Measurement: gene expression by L1000 assay

hypoxia inducible factor 3, alpha subunit. The protein encoded by this gene is the alpha-3 subunit of one of several alpha/beta-subunit heterodimeric transcription factors that regulate many adaptive responses to low oxygen tension (hypoxia). The alpha-3 subunit lacks the transactivation domain found in factors containing either the alpha-1 or alpha-2 subunits. It is thought that factors containing the alpha-3 subunit are negative regulators of hypoxia-inducible gene expression. Multiple alternatively spliced transcript variants have been found for this gene. [provided by RefSeq, Mar 2011] (NCBI Entrez Gene Database, 64344)

Increased expression (249):
RPS4Y1 SRPX DEGS1 TSPAN4 RAMP1 SERPINF1 TXNDC9 TIMM22 PRKACB BAD STEAP1 CPVL BCHE CYP1B1 KDM5D MLF1 EIF1AY STXBP2 DCXR TFPI MS4A6A APOD FBXO11 IL7R TXNIP
TMT1A AMIGO2 TMEM14B ARG2 CCNE2 MACROD1 IGFBP1 TOB1 PLA2G2A MAGEA3 PAK1IP1 KCTD12 RBM3 CLGN ELK3 MAGEA12 NUCKS1 SNCA CD9 SKIC8 PDLIM3 PIMREG CFH ZNF226 DES
OSR2 ZNF329 NIPSNAP2 ATP5MG ARHGAP6 GRB14 CD302 CCR2 RPA3 MAD2L1 AKR7A2 NR2F2 PIR BIRC5 PSPH NDUFS8 NLGN4X CLEC7A FTH1 CD163 RGS10 SSBP2 MAT2A DPYD HS2ST1
MCUB PLAAT1 YEATS4 SRGN CCL15 FBXO5 ATF1 RECQL GMDS TRAPPC4 PPP2R3C SIM2 RAD23B PDGFC NPM3 ENPP1 C1orf174 ITGAE CDC20 POLR2L SAC3D1 NSL1 KRT19 TMEM158 ZNF274
MACROH2A1 DDX3Y HOXC6 ARL6IP5 PID1 CDCP1 ZCCHC24 NPTX2 FASTKD3 ADAM9 RDH11 GTPBP8 THAP11 LEPR TMED3 RARRES1 COMP SOAT1 IL27RA CAPZA2 HADHA THYN1 EVI2A PKIA RAD51AP1
NCAPD3 HMGN4 PPP1R14B CD320 ACP3 PLN IL1B LOXL1 COMMD8 NMU IDH2 ALDH9A1 THBS1 COPS7A LTBP2 PPP1R2 GAS1 IRX5 SEMA3C MUC1 LSM6 SLC3A1 MAOA F2R HLA-DPA1
DLGAP5 SPA17 PDGFRA CRY1 WTAP GTSE1 HSD11B1 MCUR1 LAMB1 POGLUT2 RTN1 COQ8A SEC23A P3H4 TEX30 TMSB15A TMEM223 AZI2 THAP12 SECTM1 ACAT2 MED7 TMEM106B SELENOF APIP
ING3 GNPTAB NVL ESR1 PITX3 NANS SAR1B ZNF217 TMX4 NUP54 TSNAX CLU CDCA3 GCAT LTBP1 MOXD1 NDC80 NUDT15 CDKN2C ITGB3BP SLIT2 MB SPC25 APMAP ADSL
LOC283683 CAMKK2 NDUFA9 SETMAR BARD1 CDC42 ELOVL6 RWDD1 CD4 PHTF2 GCHFR USP1 PRKD1 MDFIC PNKP PTPN13 TPM2 GPN3 CCL19 CCNB2 LSM2 PRPS2 TSPYL5 SPON2 TSPO
SLC20A1 DDHD2 OGFOD3 LBR PTP4A2 CHRDL1 SLC37A4 FADS1 MCM9 LPAR1 TFPI2 GPR183 SRPX2 CENPU MRS2 ADORA2B BRD2 AURKA GNG11 ZBTB16 USP13 TRIP13 KLRB1 SHCBP1

Decreased expression (249):
XIC CA2 DNAJA3 IFI27 ADM SLC16A1 KRT14 KLK10 RALB HMGCS1 SERPINA1 KRT6A ABLIM1 KRT6B KRT17 PI3 XBP1 CEACAM1 CNN3 SERPINB2 ELANE CTSG RGCC SPRED2 CXCL10
SOX9 SPTBN1 STC2 KLK5 CREB3L2 BEX1 TCF4 GAB2 AIM2 SPRR1B SCGB1D2 FABP5 KLK11 AKR1B10 HPGD SEC14L1 SERPINB5 GSTA1 CANX KLK7 WARS1 FMOD NPIPB3 PLK2 IFIT3
KRT16 GATM IL32 IRS2 HSPA1A CLTB CPA3 CEACAM6 MYO1B RGS5 KRT23 CRABP2 FOLR1 TM4SF1 COXFA4L2 IVNS1ABP RELB EGR1 TENT5A EIF5A KRT5 AZU1 EIF2S3 KLK6 ZNF395
SIRT3 RNASE3 IGFBP5 SPRR3 PDZK1IP1 TUBB2B OLFML2A HSPB8 TARBP1 SLC6A14 MED13 RNF128 LYST IL1RN LAMP3 DEFB4A TLK2 ID4 SRC DTX4 CX3CL1 YWHAH NEO1 DEFB1 GUSBP3
RAPGEF5 TP53I3 PPP1R15A SLC18A1 CFB CXCL13 BBOX1 AGT CPE PGBD5 JCHAIN KANK1 MS4A3 IFI44L ITGA6 PKD1P1 PGGHG GJA1 MAP7 SLC75A1 SERPINB1 MAPRE2 TNFSF10 ATF3 PRTN3
SPRR2B SLC39A14 CLC SLPI HEY1 PEG10 AHCYL1 TPP1 INHBB TCF7L2 SERPINB4 SPRR1A RET TPSAB1 SIK1 DDX21 LRP4 NPIPA1 MNDA OPTN ACTB HSPH1 CHI3L2 CD200 ALOX5AP
MX1 FLT1 TUBB2A ELMO1 PILRB SEL1L3 COL15A1 RAPGEF2 NTRK2 BMP2 MAN2A1 OXTR MTUS1 KLK8 PLIN2 BHLHE40 ADAMTS5 SLC2A1 PFKP DOCK9 GBP1 OGT MXI1 RSRC2 HSP90AB1
ZDHHC6 SCGB2A2 MEIS1 H2BC5 ABHD4 ALDH5A1 MALL ARHGAP44 ACLY IRF9 ZBED2 AFTPH CDKN1A HMBOX1 TRIM29 PIGR PDZD2 ARAP2 SIRPA AQP1 DSG3 CALML3 PIEZO2 WEE1 IFIH1
CADM1 AHCYL2 RNF167 CNOT4 LMO3 AZGP1 SPATS2L S100A10 RBM34 OAS3 PODXL ELL2 RAB1A PNMA2 SPAG9 CLIC5 SPRY2 MACF1 PFKFB3 PXDN DNAJB9 PRAME PTPN7 CD55 GRIA2
ARHGAP17 LYPD3 OXA1L RNF44 APOA1 MYH9 TTC17 CHD7 PSG5 ETS2 NAV2 DDX17 CLIP1 SPRY4 CDC37 CST7 JUNB S100A14 LRRC32 NPR3 SLC4A4 ABAT RND1 ENAH

Link: https://ncbi.nlm.nih.gov/gene/64344
